Organism: Homo sapiens
Source: Enrichr library MCF7 Perturbations from GEO
Set type: genes differentially expressed in MCF7 cells after a perturbation
Resource: http://www.ncbi.nlm.nih.gov/geo/

Up-regulated or higher (341):
ADGRE2, ADM, ADORA2B, ADPRM, AFDN-DT, AHNAK, AHNAK2, AK4, AKAP12, ALDOC, AMIGO2, AMPD3, ANG, ANGPTL4, ANKZF1, ANXA1, ANXA3, APOLD1, ARHGAP29, ARHGEF10, ARID3A, ARID5A, ASB9, ATF3, ATG14,
ATP1B1, ATXN1, BACE2, BBX, BCAS1, BCKDHA, BCKDK, BHLHE40, BIK, BLNK, BMERB1, BNIP3, BNIP3L, BSPRY, BTG1, CA9, CADM1, CAV1, CAVIN1, CCDC28A, CCN5, CCNG2, CDA, CITED2, CKB,
CLDND1, CLK3, CLMN, CSGALNACT1, CSRP2, CSTPP1, CUL4B, CXCR4, CYP1A1, CYP1B1, DAAM1, DAPK2, DDIT3, DDIT4, DDX41, DDX60, DENND5A, DET1, DGKD, DHRS3, DHX40, DNASE1, DNM3, DPYSL2, DPYSL4,
DSCAM, DSP, DTNA, DUSP10, EDN2, EEF1AKMT3, EFEMP2, EFNA1, EFNA3, EGLN1, EGLN3, EHD2, EIF4EBP1, ELF3, ENO1, ENO2, ERO1A, FAM114A1, FAM13A, FAM174B, FHL2, FLNB, FOS, FOXD1, FOXN3,
FOXO1, FTH1, FYN, GAD1, GADD45A, GADD45B, GARRE1, GBE1, GDF15, GEM, GJA1, GLRX, GOLPH3L, GPI, GPR137B, GPR87, GPRC5A, GRB10, GYS1, H2BC8, H4C8, HACL2, HCFC1R1, HCG4, HDAC5,
HERC3, HEY1, HILPDA, HK2, HLA-A, HLA-B, HLA-C, HLA-DRB1, HLA-DRB5, HLA-G, HMBOX1, HMGCL, HMOX1, ID2B, IER3, IER5, IGFBP3, IGFBP5, IGFBP6, INHA, INSIG2, IRF6, ISG20, ITGA5, ITPR1,
JUN, KCTD15, KDM3A, KDM5B, KDM7A, KLF10, KLF3, KLF7, KLHL24, KRT17, LAMB3, LDAF1, LETMD1, LGALS1, LIMCH1, LIN7A, LINC00963, LOC100505584, LOC100507315, LOX, LOXL1, LOXL2, LRP1, LRP4, LY6D,
MAFF, MALL, MANBA, MB, MKNK2, MMP13, MPI, MPZL2, MT1F, MT1H, MT1HL1, MT1X, MT2A, MTMR11, MXI1, MYH9, MYO1B, N4BP3, NAMPT, NARF, NDRG1, NEAT1, NEBL, NFIL3, NMB,
NOL3, NREP, NUAK1, OLFML2A, OPN3, OPTN, ORAI3, P4HA1, P4HA2, PADI2, PAM, PBXIP1, PDK1, PDLIM2, PFKFB3, PFKP, PGK1, PGM1, PHF21A, PIGA, PIM1, PKIG, PLAC8, PLAGL1, PLAUR,
PLIN2, PLOD2, PLXNA3, PMEPA1, PNRC1, POLD4, PPFIA4, PPME1, PPP1R13L, PPP1R15A, PPP1R3C, PPP2R2A, PRSS8, PTK6, PXDN, PYGL, QSOX1, RAB20, RAB9A, RASA4, RASA4B, RASA4CP, RBCK1, RBPJ, RCN1,
RGCC, RIN2, RIPK4, RIT1, RLF, RNASE4, RORA, RRAGD, RRAS, RSBN1, S100A2, S100A4, S100A6, S100P, SAMD4A, SAT1, SAV1, SCARB1, SCD, SCNN1B, SERGEF, SERPINE1, SFXN3, SLC2A1, SLC75A1,
SLC7A5, SLC9D1, SLCO4A1, SNX16, SORL1, SOX9, SPAG4, SPOCK1, SPRR1A, SPRR1B, SPRY1, SRD5A3, STBD1, STC1, STC2, STON1, STYK1, SYNGR3, TAGLN, TANC2, TBC1D3H, TES, TESMIN, TGFBI, TH,
THEMIS2, TIPARP, TMEFF1, TMEM123, TMEM45A, TMEM74B, TMSB10, TNFAIP3, TNFAIP8, TNIP1, TNNT1, TRAM2, TRIB3, TRIM16, TSPO, TUFT1, TXNIP, UGT1A10, UGT1A4, ULK1, UPK1A, VAT1, VEGFA, VEGFC, VKORC1,
VLDLR, VTCN1, WASF2, WSB1, YEATS2, YPEL1, YPEL5, ZBED8, ZBTB25, ZNF141, ZNF165, ZNF185, ZNF292, ZNF395, ZNF654, ZNF84

Down-regulated or lower (259):
ARPC5L, POP5, PRMT3, CORO1A, PMS1, PDSS1, SLC35D1, PSME3, NCAM2, CRY1, TOR3A, RPP25, ZMPSTE24, CDC6, ATIC, POLR3K, PHTF1, IDH3A, AP5M1, KIFBP, PYCR3, TSEN2, SAC3D1, CEBPA, AHSA1,
MANSC1, CTSC, GLA, DDX39A, EBNA1BP2, SLC25A44, PCP4, POGLUT2, ATP6V0E2, PSMD1, CTPS1, YTHDC2, CCND3, DTYMK, ACOT7, DHX9, TEX30, DNAJA1, PPRC1, CCT6A, SAMHD1, PGR, MOCOS, NETO2, PCNA,
URB2, HELLS, HSPB8, HSPA2, NOP56, ORC6, KCNJ8, NSMCE4A, BRINP2, FAIM, ETF1, PAK1IP1, BRIX1, AUNIP, SLC20A1, TCHH, MAMLD1, MRPL19, MTHFD1, MCM5, LARP4, PCDH8, HSPA4, NIP7, SACS,
DTL, RRP15, USP39, CADPS2, TUBG1, XK, DNMT1, FEN1, DCXR, SOBP, NAA15, GYG1, NDUFAF4, C1QBP, CXCL12, RAB5IF, PSMD12, SRSF10, PAQR3, ZWILCH, RIOX2, RBBP8, UNC13B, ELOVL2, MYBL1,
ATG4A, CDC25A, WDR77, RIBC2, C5, HS3ST3A1, GINS1, DUT, RPP40, SRSF2, POLE2, TRAPPC4, NEK3, ARPC1B, SGK3, JAK2, GMPPB, IRX4, HYOU1, TIGAR, SUOX, HNRNPA2B1, UTP11, DNAJC10, TIPIN,
SAXO6, UNG, CSTF3, PP14571, C11ORF48, RIOX1, PTPRG, MCM6, MSX1, DHX29, COPS3, CENPM, SLC26A2, SDF2L1, WDHD1, IDE, GFUS, CDC45, CHPT1, ITGAE, MPHOSPH9, EOGT, HSPBAP1, DCAF17, TRGC2,
AMD1, RRS1, SLC24A3, ASRGL1, LSG1, CCNE2, DOLK, BAG2, MCM10, NAP1L2, NUP93, HNRNPAB, SGK1, ELOVL4, MTARC1, BRINP3, TAF13, VRK1, DIRAS2, TTC13, GDAP1, ISOC1, SPAG1, OGFOD1, ODC1,
HTRA1, KLC2, OXCT1, GMNN, GCH1, ATR, PSMG1, EGR3, MCM4, HIRA, GINS3, GINS2, TARP, ADI1, TMPO, CHRNA5, FBXL6, CCNE1, CRELD2, E2F8, RET, SUV39H2, NAT1, IFRD2, MAOB,
ZNHIT2, GPATCH2, GLRX2, HEATR3, ABCG1, POLR2L, CALML5, ADAT1, POLR3B, DNA2, SRM, IL17RB, EIF2B3, COA7, GFRA1, MGP, SLC5A6, B3GALNT1, RBM14, ACP2, EFEMP1, HSPA14, PARP1, CDC7, MBNL3,
FXN, POLA2, ATP1B3, GAN, SRP19, MLH1, LRP8, CHUK, ABCD3, MCM3, RUVBL1, SGPP1, PRSS23, WDR76, POLA1, CAD, PDF, NHERF1, PDZK1, NOP2, TST, AIFM1, RFK, NOLC1, POLQ,
AKR1B10, PLBD1, MPPED2, FLAD1, DNAJC9, SOCS2, HSPH1, SOAT1, SPC25

Gene set: hypoxia GSE29406 mcf7:309
Study: GSE29406
